Gene list: CPC006 PC3 6H-BRD-A36630025-0.35
Species: Homo sapiens
Database: Enrichr library LINCS L1000 Chem Pert
Set type: genes differentially expressed after treatment with a drug or compound
Resource: https://clue.io/

Up-regulated or higher (103):
AAK1, AGER, AKAP9, AKR1C3, ANKRA2, ANKRD26, AP2S1, APMAP, APOA1, APOE, ARID5B, ATF4, ATP2A3, ATXN2L, BCL7A, BFSP2, BNIP3L, C11orf71, C6orf62, CACNA1I, CASP1, CCDC59, CCDC91, CCND3, CCR1,
CDC14A, CHERP, CLEC16A, CNOT3, CNOT8, COLGALT2, DAP, DICER1, DUSP7, DXO, EDEM3, EIF5A, EIF5B, EMC7, EPS8, ESR1, FLAD1, GNA15, GOLGA1, GTF2E2, H2AC11, HLA-DRA, HNRNPA3, IFI44L, IGFBP1,
IGHM, IL16, ITGAE, ITGB3, JUN, KAZN, KCND3, KIF18B, KIF5B, LILRB3, LOX, LUM, MAPKBP1, MBNL2, MTCL2, NOS2, NOTCH2, NPBWR2, NPR2, NR2F6, NRXN2, NUPR1, PDK3, PHC1, PHKB,
PITPNM1, PLEKHH3, PLPBP, PMP22, PMPCA, PNLIPRP2, PPFIBP2, PRCP, PTMA, PVALB, PVR, PYY, RAB11A, RARB, REX1BD, RNF39, ST3GAL6, TBC1D1, TCAF1, TCF12, TEP1, TFDP2, TG, TGM2, TMEM97,
UBE2C, YIPF1, ZNF407

Down-regulated or lower (154):
COL5A1, LSR, FDFT1, FUT7, HOXA2, NPC1, NUP62, APAF1, LAMP5, HIRA, STMN1, HTATSF1, COL14A1, S100A13, NUP93, GABRR2, ABCB8, CHIC2, ERLIN1, XPNPEP2, CASP6, MYO10, HK2, DLEC1, CSNK1A1,
ATP5MJ, RFC5, ATG12, ARHGAP19, CALU, MAP2K5, ASMT, CREB1, CDC14A, CSN2, ACADL, ABCC8, FRAT1, ADAMTS2, BMP4, KIF2C, ATG3, CALML4, FOXF1, LAGE3, DENND1C, CAMK2B, EGR1, COMP, WASHC5,
AMPD2, TMCO1, CFLAR, ARID3B, CROCC, CD47, CX3CR1, AHSP, DGKG, CDK6, STAT5B, COMMD4, SKIC2, CEP85, DDX17, IL4R, ADM, DNM1, EIF1, EPB41L2, PLXNA1, KAT6A, ITGB5, ADSL, ABCC6,
NENF, AURKB, COL10A1, CUL4B, CHST7, CTDSPL, CEP131, DAXX, GPATCH3, DEGS1, EDNRB, EML3, GATA2, COL19A1, AOC4P, CROCCP3, TCERG1, CEP70, PPARG, API5, TSR3, HTR3A, FAM107A, MYRF, AMBN,
DIAPH1, ANK3, CAPNS1, NPRL2, ARHGAP25, EVX1, ETFB, ECD, CRLF2, BHMT, VAT1, TBXA2R, ASB1, NRAS, EPHA2, CUL4A, EIF2B3, AKT2, CRISP1, DLGAP5, GFPT2, CNTNAP2, CYP3A43, HGD, RAC2,
CYB5B, ESRRG, CRHR1, ILK, CACNB1, CCDC33, DRD5, CAPRIN1, ARHGAP22, FERMT2, CHRNG, PRR7, RUVBL1, ARHGAP35, DHRS2, CDKL5, CUL9, HROB, TFDP1, C2CD2, FGFR2, PHKG2, HDC, CNOT4, RITA1,
CELF2, HDGFL3, CIAO3, DNAJC6
